Set: CPC002 VCAP 24H-betamethasone-10.0
Species: Homo sapiens
Database: Enrichr library LINCS L1000 Chem Pert
Set type: genes differentially expressed after treatment with a drug or compound
Resource: https://clue.io/

Up-regulated or higher (27):
ARHGAP25 ARID1A ASGR2 ATP1A1 ATP6V0C ATXN7L1 AXIN1 BABAM2 BUB1 CA12 CAMK2B CD7 CD74 CDH2 CPS1 DEFB1 FOXO3 FXR1 H4C4 HEMK1 IFT81 KIFBP MARCKS NTRK2 TNFRSF4
XBP1 YJU2

Down-regulated or lower (69):
- MAP7 (microtubule associated protein 7)
- EFCAB11 (EF-hand calcium binding domain 11)
- ATXN2L (ataxin 2 like)
- ECPAS (Ecm29 proteasome adaptor and scaffold)
- CPD (carboxypeptidase D)
- DYNLT3 (dynein light chain Tctex-type 3)
- RTN3 (reticulon 3)
- NPAS2 (neuronal PAS domain protein 2)
- ZXDC (ZXD family zinc finger C)
- ACAD8 (acyl-CoA dehydrogenase family member 8)
- NPRL3 (NPR3 like, GATOR1 complex subunit)
- SOS2 (SOS Ras/Rho guanine nucleotide exchange factor 2)
- WASHC3 (WASH complex subunit 3)
- SLC29A1 (solute carrier family 29 member 1 (Augustine blood group))
- NPAS1 (neuronal PAS domain protein 1)
- IDUA (alpha-L-iduronidase)
- KDM5B (lysine demethylase 5B)
- SMYD3 (SET and MYND domain containing 3)
- MOCS2 (molybdenum cofactor synthesis 2)
- NRCAM (neuronal cell adhesion molecule)
- DTX2 (deltex E3 ubiquitin ligase 2)
- ZNF407 (zinc finger protein 407)
- EIF1AX (eukaryotic translation initiation factor 1A X-linked)
- KNG1 (kininogen 1)
- NR0B2 (nuclear receptor subfamily 0 group B member 2)
- DRAM1 (DNA damage regulated autophagy modulator 1)
- PPIA (peptidylprolyl isomerase A)
- AUP1 (AUP1 lipid droplet regulating VLDL assembly factor)
- HUS1 (HUS1 checkpoint clamp component)
- APMAP (adipocyte plasma membrane associated protein)
- ACLY (ATP citrate lyase)
- TCF12 (transcription factor 12)
- H2BC8 (H2B clustered histone 8)
- EPAS1 (endothelial PAS domain protein 1)
- APOE (apolipoprotein E)
- ANXA11 (annexin A11)
- MPZL1 (myelin protein zero like 1)
- NRP2 (neuropilin 2)
- RECK (reversion inducing cysteine rich protein with kazal motifs)
- ATP1B1 (ATPase Na+/K+ transporting subunit beta 1)
- COL6A2 (collagen type VI alpha 2 chain)
- HMBS (hydroxymethylbilane synthase)
- SASH3 (SAM and SH3 domain containing 3)
- ITIH4 (inter-alpha-trypsin inhibitor heavy chain 4)
- KLHL26 (kelch like family member 26)
- DOCK6 (dedicator of cytokinesis 6)
- ZWILCH (zwilch kinetochore protein)
- FKBP1A (FKBP prolyl isomerase 1A)
- ID4 (inhibitor of DNA binding 4)
- COMMD8 (COMM domain containing 8)
- TBPL1 (TATA-box binding protein like 1)
- NR0B1 (nuclear receptor subfamily 0 group B member 1)
- AASS (aminoadipate-semialdehyde synthase)
- ZXDB (zinc finger X-linked duplicated B)
- NUS1P3 (NUS1 pseudogene 3)
- ICOS (inducible T cell costimulator)
- TAF6 (TATA-box binding protein associated factor 6)
- COL4A6 (collagen type IV alpha 6 chain)
- OAS1 (2'-5'-oligoadenylate synthetase 1)
- PPFIBP2 (PPFIB scaffold protein 2)
- LMO4 (LIM domain only 4)
- APOOL (apolipoprotein O like)
- PLCE1 (phospholipase C epsilon 1)
- CAPRIN1 (cell cycle associated protein 1)
- ABCC5 (ATP binding cassette subfamily C member 5)
- IPO7 (importin 7)
- YRDC (yrdC N6-threonylcarbamoyltransferase domain containing)
- ASGR1 (asialoglycoprotein receptor 1)
- KLHL20 (kelch like family member 20)
